Organism: Homo sapiens
Source: Enrichr library LINCS L1000 Chem Pert
Set type: genes differentially expressed after treatment with a drug or compound
Resource: https://clue.io/

Up-regulated or higher (103):
- ABHD2 (abhydrolase domain containing 2, acylglycerol lipase)
- ABR (ABR activator of RhoGEF and GTPase)
- ACTN2 (actinin alpha 2)
- ADCYAP1 (adenylate cyclase activating polypeptide 1)
- ADH5 (alcohol dehydrogenase 5 (class III), chi polypeptide)
- AGFG2 (ArfGAP with FG repeats 2)
- ALDH3B1 (aldehyde dehydrogenase 3 family member B1)
- ALDOB (aldolase, fructose-bisphosphate B)
- ALMS1 (ALMS1 centrosome and basal body associated protein)
- AMT (aminomethyltransferase)
- AMZ2 (archaelysin family metallopeptidase 2)
- AOX1 (aldehyde oxidase 1)
- APEH (acylaminoacyl-peptide hydrolase)
- APOC4 (apolipoprotein C4)
- APOD (apolipoprotein D)
- ARHGAP25 (Rho GTPase activating protein 25)
- ART3 (ADP-ribosyltransferase 3 (inactive))
- ASB4 (ankyrin repeat and SOCS box containing 4)
- ASCC1 (activating signal cointegrator 1 complex subunit 1)
- ASF1B (anti-silencing function 1B histone chaperone)
- ASGR2 (asialoglycoprotein receptor 2)
- ASMTL (acetylserotonin O-methyltransferase like)
- ASRGL1 (asparaginase and isoaspartyl peptidase 1)
- ATAD2 (ATPase family AAA domain containing 2)
- ATG13 (autophagy related 13)
- ATP2A3 (ATPase sarcoplasmic/endoplasmic reticulum Ca2+ transporting 3)
- ATP6V0E1 (ATPase H+ transporting V0 subunit e1)
- BATF (basic leucine zipper ATF-like transcription factor)
- BLOC1S1 (biogenesis of lysosomal organelles complex 1 subunit 1)
- BMP10 (bone morphogenetic protein 10)
- BRCA2 (BRCA2 DNA repair associated)
- BTF3P11 (basic transcription factor 3 pseudogene 11)
- C5 (complement C5)
- CACYBP (calcyclin binding protein)
- CALCRL (calcitonin receptor like receptor)
- CAPN10 (calpain 10)
- CAV2 (caveolin 2)
- CBX6 (chromobox 6)
- CCDC144A (coiled-coil domain containing 144A)
- CCL25 (C-C motif chemokine ligand 25)
- CCNF (cyclin F)
- CD44 (CD44 molecule (IN blood group))
- CDHR1 (cadherin related family member 1)
- CEBPD (CCAAT enhancer binding protein delta)
- CEP72 (centrosomal protein 72)
- CFH (complement factor H)
- CRTC3 (CREB regulated transcription coactivator 3)
- CRY2 (cryptochrome circadian regulator 2)
- CTBP2 (C-terminal binding protein 2)
- CTF1 (cardiotrophin 1)
- DBH (dopamine beta-hydroxylase)
- DECR2 (2,4-dienoyl-CoA reductase 2)
- DHRS2 (dehydrogenase/reductase 2)
- DIAPH2-AS1 (DIAPH2 antisense RNA 1)
- DMWD (DM1 locus, WD repeat containing)
- DOCK6 (dedicator of cytokinesis 6)
- DPM2 (dolichyl-phosphate mannosyltransferase subunit 2, regulatory)
- DSG2 (desmoglein 2)
- EIF3A (eukaryotic translation initiation factor 3 subunit A)
- EPN2 (epsin 2)
- EPOR (erythropoietin receptor)
- ERLIN1 (ER lipid raft associated 1)
- ETF1 (eukaryotic translation termination factor 1)
- FAM53B (family with sequence similarity 53 member B)
- FBL (fibrillarin rRNA 2'-O-methyltransferase)
- GADD45A (growth arrest and DNA damage inducible alpha)
- GAR1 (GAR1 ribonucleoprotein)
- GEMIN4 (gem nuclear organelle associated protein 4)
- GLP2R (glucagon like peptide 2 receptor)
- GM2A (ganglioside GM2 activator)
- GREM2 (gremlin 2, DAN family BMP antagonist)
- GRM4 (glutamate metabotropic receptor 4)
- HCG4B (HLA complex group 4B)
- HDGFL3 (HDGF like 3)
- HEBP1 (heme binding protein 1)
- HES1 (hes family bHLH transcription factor 1)
- HESX1 (HESX homeobox 1)
- HGD (homogentisate 1,2-dioxygenase)
- HHEX (hematopoietically expressed homeobox)
- HK1 (hexokinase 1)
- HLF (HLF transcription factor, PAR bZIP family member)
- HLTF (helicase like transcription factor)
- HMBS (hydroxymethylbilane synthase)
- IFT122 (intraflagellar transport 122)
- IGHA1 (immunoglobulin heavy constant alpha 1)
- JUN (Jun proto-oncogene, AP-1 transcription factor subunit)
- KRT38 (keratin 38)
- LRBA (LPS responsive beige-like anchor protein)
- MBNL2 (muscleblind like splicing regulator 2)
- MOG (myelin oligodendrocyte glycoprotein)
- P2RY13 (purinergic receptor P2Y13)
- PCNX1 (pecanex 1)
- PDS5A (PDS5 cohesin associated factor A)
- PKP3 (plakophilin 3)
- PLS1 (plastin 1)
- PRB1 (proline rich protein BstNI subfamily 1)
- PSMA7 (proteasome 20S subunit alpha 7)
- PTK2B (protein tyrosine kinase 2 beta)
- SLC27A3 (solute carrier family 27 member 3)
- TIMM22 (translocase of inner mitochondrial membrane 22)
- TMEM258 (transmembrane protein 258)
- TPGS2 (tubulin polyglutamylase complex subunit 2)
- TRAPPC3 (trafficking protein particle complex subunit 3)

Down-regulated or lower (63):
COPS8, PTPRK, PPID, DPP6, ADAMTS8, LAMB4, BLCAP, TMT1A, CCDC81, YWHAE, PHKA1, CNIH1, IQCH, IL16, KLHL20, PPP1R14B, P4HTM, PLPP1, LDAH, LOC100170939, CYCS, DSP, PGAM1, ANKRD34C, IL6ST,
GTF2E2, NOX4, GLB1L, ZDHHC6, ZFAND5, TNFRSF9, NIPSNAP1, KCND3, ELK4, BTBD3, HTR3A, HAVCR1, APOA1, HUS1, MCTP1, DTNA, KCNJ12, RPAP1, OGT, CDC27, EPAS1, HTR2C, NUP88, EFCAB11, LAMA2,
ALX3, COBLL1, GRM2, MTA1, SLC26A1, CDC14B, AASS, GRIA4, HTR5A, PREPL, PSMD10, OPRM1, DYNC1I1

Set: CPC006 HCT116 6H-sirolimus-10.0
